# (R)-Verapamil (hydrochloride)_PANC-1

Organism: Homo sapiens
Source: Harmonizome dataset Tahoe Therapeutics Tahoe 100M Perturbation Atlas
Set type: drug perturbation
Association: gene-drug perturbation associations by differential expression of gene following drug perturbation
Measurement: gene expression by RNA-seq

(R)-Verapamil (hydrochloride) perturbation in PANC-1 cell line (Tahoe Therapeutics)

Increased expression (100):
- ERRFI1 (ERBB receptor feedback inhibitor 1)
- RPS16 (ribosomal protein S16)
- JMJD1C (jumonji domain containing 1C)
- SFTPA2 (surfactant protein A2)
- TBC1D8 (TBC1 domain family member 8)
- TXNRD1 (thioredoxin reductase 1)
- MORF4L2 (mortality factor 4 like 2)
- WWTR1 (WW domain containing transcription regulator 1)
- MT2A (metallothionein 2A)
- RPS12 (ribosomal protein S12)
- RPS3 (ribosomal protein S3)
- RPS4X (ribosomal protein S4 X-linked)
- ARRDC3 (arrestin domain containing 3)
- STAT3 (signal transducer and activator of transcription 3)
- SQSTM1 (sequestosome 1)
- ITGA2 (integrin subunit alpha 2)
- SEMA4B (semaphorin 4B)
- PLOD2 (procollagen-lysine,2-oxoglutarate 5-dioxygenase 2)
- ITGB1 (integrin subunit beta 1)
- SCD (stearoyl-CoA desaturase)
- MKI67 (marker of proliferation Ki-67)
- PITPNC1 (phosphatidylinositol transfer protein cytoplasmic 1)
- APP (amyloid beta precursor protein)
- TM4SF1 (transmembrane 4 L six family member 1)
- ANGPTL4 (angiopoietin like 4)
- DSCAM (DS cell adhesion molecule)
- TOP2A (DNA topoisomerase II alpha)
- ELL2 (elongation factor for RNA polymerase II 2)
- DGKD (diacylglycerol kinase delta)
- PRRC2C (proline rich coiled-coil 2C)
- NFAT5 (nuclear factor of activated T cells 5)
- SUPT5H (SPT5 homolog, DSIF elongation factor subunit)
- AFDN (afadin, adherens junction formation factor)
- RPS8 (ribosomal protein S8)
- PABPC1 (poly(A) binding protein cytoplasmic 1)
- ITGAV (integrin subunit alpha V)
- SEPTIN9 (septin 9)
- VMP1 (vacuole membrane protein 1)
- RPL37A (ribosomal protein L37a)
- BCL2L1 (BCL2 like 1)
- NPM1 (nucleophosmin 1)
- NFE2L2 (NFE2 like bZIP transcription factor 2)
- JAK1 (Janus kinase 1)
- KLF6 (KLF transcription factor 6)
- EIF1 (eukaryotic translation initiation factor 1)
- THOC2 (THO complex subunit 2)
- TMEM41B (transmembrane protein 41B)
- AHNAK2 (AHNAK nucleoprotein 2)
- RACK1 (receptor for activated C kinase 1)
- GPRC5A (G protein-coupled receptor class C group 5 member A)
- SMYD3 (SET and MYND domain containing 3)
- NAP1L1 (nucleosome assembly protein 1 like 1)
- VCL (vinculin)
- RAB31 (RAB31, member RAS oncogene family)
- ARHGAP29 (Rho GTPase activating protein 29)
- GCNT2 (glucosaminyl (N-acetyl) transferase 2 (I blood group))
- ASPH (aspartate beta-hydroxylase)
- RPL23 (ribosomal protein L23)
- FHL2 (four and a half LIM domains 2)
- HMOX1 (heme oxygenase 1)
- BAIAP2L1 (BAR/IMD domain containing adaptor protein 2 like 1)
- PRKDC (protein kinase, DNA-activated, catalytic subunit)
- PTP4A2 (protein tyrosine phosphatase 4A2)
- HIVEP2 (HIVEP zinc finger 2)
- FLNB (filamin B)
- SLC7A11 (solute carrier family 7 member 11)
- CD55 (CD55 molecule (Cromer blood group))
- ARID1A (AT-rich interaction domain 1A)
- WSB1 (WD repeat and SOCS box containing 1)
- SPRED2 (sprouty related EVH1 domain containing 2)
- DNMBP (dynamin binding protein)
- ACTR3 (actin related protein 3)
- YWHAG (tyrosine 3-monooxygenase/tryptophan 5-monooxygenase activation protein gamma)
- ATF6 (activating transcription factor 6)
- B2M (beta-2-microglobulin)
- ANKRD11 (ankyrin repeat domain 11)
- KTN1 (kinectin 1)
- YBX1 (Y-box binding protein 1)
- KLF7 (KLF transcription factor 7)
- SERINC1 (serine incorporator 1)
- YWHAQ (tyrosine 3-monooxygenase/tryptophan 5-monooxygenase activation protein theta)
- TFPI (tissue factor pathway inhibitor)
- ARL6IP1 (ARL6 interacting reticulophagy regulator 1)
- IRAK2 (interleukin 1 receptor associated kinase 2)
- LOC102724023 (glutamine amidotransferase class 1 domain containing 3B)
- BIRC2 (baculoviral IAP repeat containing 2)
- MAPK8 (mitogen-activated protein kinase 8)
- EIF4G3 (eukaryotic translation initiation factor 4 gamma 3)
- KIF5B (kinesin family member 5B)
- RPL26 (ribosomal protein L26)
- SATB2 (SATB homeobox 2)
- LUC7L3 (LUC7 like 3 pre-mRNA splicing factor)
- ATP13A3 (ATPase 13A3)
- PPP6R3 (protein phosphatase 6 regulatory subunit 3)
- SSH1 (slingshot protein phosphatase 1)
- NIPBL (NIPBL cohesin loading factor)
- FUS (FUS DNA/RNA binding protein)
- SET (SET nuclear proto-oncogene)
- ANXA2 (annexin A2)
- ITPRID2 (ITPR interacting domain containing 2)

Decreased expression (100):
HSP90B1, AKAP12, AHNAK, VIM, KCNMA1, HSPA5, HSPG2, THSD4, SLC35F3, SERPINE1, TRIO, TANC2, HIVEP3, AKT2, P4HB, TNS3, KCNQ5, ATG7, LOC112694756, CTSD, PDIA3, EGFR, PHLDA1, DST, RNF220,
UACA, ZCCHC7, DIAPH2, EGR1, MACF1, SDK1, MYOF, PTMA, HMGA2, EEPD1, NHSL1, CANX, HMGA1, POTEF, PFN1, MAP1B, MTHFD1L, H1-0, ERO1A, ZNF407, EXOC4, ACTG1, PKM, ZMYND8, UAP1,
MSN, EIF4G2, EHBP1, KRT8, PTPN14, PGK1, NEK10, ATP2A2, SRRM2, HM13, SHANK2, IGF1R, PSMC4, CD109, DNAH5, ZNF780B, HSP90AA1, CMIP, PTK2, GRIN2A, SUPT3H, PRG2, ST3GAL3, MTCL1, MYO10,
TAPBP, SBF2, SETX, FOSL1, ANTXR1, PDIA5, MCL1, RAB7A, RASAL2, FRMD4A, PRKCA, SPDYA, COL18A1, AFAP1, L1CAM, PPARG, PDIA6, ARCN1, WASF2, ATP5F1B, CDK6, ZNF546, IBTK, S100A6, ZDHHC14
